Organism: Homo sapiens
Source: Enrichr library LINCS L1000 Chem Pert
Set type: genes differentially expressed after treatment with a drug or compound
Resource: https://clue.io/

Up-regulated or higher (46):
IL16, CD320, KLHL27, ACO2, DEFB1, SERPINB13, NPEPL1, IFT122, REEP4, VEGFA, CD80, CBLL1, NPY, HNRNPH2, ADH5, PLA2G2E, ABI2, HS3ST3A1, CTSE, TRIM13, LGI1, LAP3, GYPA, IPPK, SYT11,
LGALS8, HMBS, CYTH1, RREB1, BTBD2, ZWINT, COPZ2, GCLC, PAGR1, CCNB2, PPCDC, SOX11, ADAP1, COPS8, TANC2, FGFR3, NPBWR2, NPHP4, PRX, MPZL1, ARID5B

Down-regulated or lower (42):
- ACSBG1 (acyl-CoA synthetase bubblegum family member 1)
- ADAMTS7 (ADAM metallopeptidase with thrombospondin type 1 motif 7)
- AKR1B1 (aldo-keto reductase family 1 member B)
- ALDH3A2 (aldehyde dehydrogenase 3 family member A2)
- ALX3 (ALX homeobox 3)
- ARHGAP25 (Rho GTPase activating protein 25)
- ARHGEF6 (Rac/Cdc42 guanine nucleotide exchange factor 6)
- ARL2BP (ARF like GTPase 2 binding protein)
- ATP2B1 (ATPase plasma membrane Ca2+ transporting 1)
- ATP2C1 (ATPase secretory pathway Ca2+ transporting 1)
- C10orf95 (chromosome 10 open reading frame 95)
- C1orf54 (chromosome 1 open reading frame 54)
- C2 (complement C2)
- CARMIL1 (capping protein regulator and myosin 1 linker 1)
- CCDC22 (CCC complex scaffolding subunit CCDC22)
- CCNF (cyclin F)
- CIB2 (calcium and integrin binding family member 2)
- CLDN7 (claudin 7)
- COL5A3 (collagen type V alpha 3 chain)
- CXCL13 (C-X-C motif chemokine ligand 13)
- DICER1 (dicer 1, ribonuclease III)
- DOCK6 (dedicator of cytokinesis 6)
- DRAM1 (DNA damage regulated autophagy modulator 1)
- EN1 (engrailed homeobox 1)
- EVL (Enah/Vasp-like)
- FDFT1 (farnesyl-diphosphate farnesyltransferase 1)
- FMO2 (flavin containing dimethylaniline monoxygenase 2)
- HLA-DMA (major histocompatibility complex, class II, DM alpha)
- HLF (HLF transcription factor, PAR bZIP family member)
- HNRNPAB (heterogeneous nuclear ribonucleoprotein A/B)
- IGFBP1 (insulin like growth factor binding protein 1)
- JPT2 (Jupiter microtubule associated homolog 2)
- LYRM1 (LYR motif containing 1)
- MYO10 (myosin X)
- NIPSNAP1 (nipsnap homolog 1)
- PHKB (phosphorylase kinase regulatory subunit beta)
- RAC2 (Rac family small GTPase 2)
- SH3BP5 (SH3 domain binding protein 5)
- URI1 (URI1 prefoldin like chaperone)
- VGLL4 (vestigial like family member 4)
- XBP1 (X-box binding protein 1)
- XPNPEP2 (X-prolyl aminopeptidase 2)

Gene list: CPC006 HCC515 6H-l-690,488-10.0
